BRD-K46678324_Rho-Kinase Inhibitor II_A375_6.0_h_10.0_um
Homo sapiens, Harmonizome dataset LINCS L1000 CMAP Signatures of Differentially Expressed Genes for Small Molecules

Set type: small molecule perturbation
Association: gene-small molecule associations by differential expression of gene following small molecule perturbation
Measurement: gene expression by L1000 assay

Increased expression (55):
- TRIM2 (tripartite motif containing 2)
- 1060P11.3
- ADD3 (adducin 3)
- MAGEA6 (MAGE family member A6)
- GRB7 (growth factor receptor bound protein 7)
- RNASE6 (ribonuclease A family member 6)
- CA2 (carbonic anhydrase 2)
- NTRK2 (neurotrophic receptor tyrosine kinase 2)
- PIK3CA (phosphatidylinositol-4,5-bisphosphate 3-kinase catalytic subunit alpha)
- ADIRF (adipogenesis regulatory factor)
- THBS1 (thrombospondin 1)
- PRKAR2B (protein kinase cAMP-dependent type II regulatory subunit beta)
- DSTN (destrin, actin depolymerizing factor)
- MAGEA4 (MAGE family member A4)
- CAV1 (caveolin 1)
- CCT2 (chaperonin containing TCP1 subunit 2)
- RGCC (regulator of cell cycle)
- EXT1 (exostosin glycosyltransferase 1)
- NPEPL1 (aminopeptidase like 1)
- IGLL3P (immunoglobulin lambda like polypeptide 3, pseudogene)
- PCK1 (phosphoenolpyruvate carboxykinase 1)
- MEST (mesoderm specific transcript)
- THBD (thrombomodulin)
- ARNT2 (aryl hydrocarbon receptor nuclear translocator 2)
- SST (somatostatin)
- LAMP3 (lysosome associated membrane protein 3)
- ZFPM2 (zinc finger protein, FOG family member 2)
- ETS2 (ETS proto-oncogene 2, transcription factor)
- ASNS (asparagine synthetase (glutamine-hydrolyzing))
- ZNF395 (zinc finger protein 395)
- PRAME (PRAME nuclear receptor transcriptional regulator)
- H2AC6 (H2A clustered histone 6)
- CDH1 (cadherin 1)
- TPD52 (tumor protein D52)
- JCHAIN (joining chain of multimeric IgA and IgM)
- IGKC (immunoglobulin kappa constant)
- CTNND1 (catenin delta 1)
- CXCL13 (C-X-C motif chemokine ligand 13)
- PSMF1 (proteasome inhibitor subunit 1)
- FRZB (frizzled related protein)
- GSDMB (gasdermin B)
- IGKV1-5 (immunoglobulin kappa variable 1-5)
- ITM2C (integral membrane protein 2C)
- PEG10 (paternally expressed 10)
- IGHM (immunoglobulin heavy constant mu)
- ASS1 (argininosuccinate synthase 1)
- IGKV4-1 (immunoglobulin kappa variable 4-1)
- MAGEA3 (MAGE family member A3)
- IGL (immunoglobulin lambda locus)
- RNASE1 (ribonuclease A family member 1, pancreatic)
- DIPK1A (divergent protein kinase domain 1A)
- COL4A5 (collagen type IV alpha 5 chain)
- TSPYL5 (TSPY like 5)
- MTSS1 (MTSS I-BAR domain containing 1)
- H2BC5 (H2B clustered histone 5)

Decreased expression (25):
- SLC1A3 (solute carrier family 1 member 3)
- IFRD2 (interferon related developmental regulator 2)
- CPS1 (carbamoyl-phosphate synthase 1)
- CTSB (cathepsin B)
- RRAGD (Ras related GTP binding D)
- LCN2 (lipocalin 2)
- SLC7A1 (solute carrier family 7 member 1)
- PTGES (prostaglandin E synthase)
- SERPINB2 (serpin family B member 2)
- RUNX1 (RUNX family transcription factor 1)
- HBB (hemoglobin subunit beta)
- ADRB2 (adrenoceptor beta 2)
- ACSL1 (acyl-CoA synthetase long chain family member 1)
- PLIN3 (perilipin 3)
- SCEL (sciellin)
- S100A12 (S100 calcium binding protein A12)
- LMO2 (LIM domain only 2)
- S100A8 (S100 calcium binding protein A8)
- TCN1 (transcobalamin 1)
- FSTL1 (follistatin like 1)
- MAP4K4 (mitogen-activated protein kinase kinase kinase kinase 4)
- SRPX (sushi repeat containing protein X-linked)
- TSPAN8 (tetraspanin 8)
- S100A9 (S100 calcium binding protein A9)
- S100P (S100 calcium binding protein P)
